Gene list: Fbxw7 Driver Carcinosarcoma Epithelial-Mesenchymal GSE138490 1
Species: Mus musculus
Database: Enrichr library RNAseq Automatic GEO Signatures Mouse
Study: GSE138490
Set type: genes differentially expressed between conditions of a GEO RNA-seq study

Up-regulated or higher (250):
Kctd1, Fah, Pgpep1, Fgf1, Clic1, Col3a1, Dctn6, Mlph, Apcdd1, Mical1, Ankrd46, Cfi, Cd163, C1qtnf1, Arhgef19, Cdc42ep1, Nudt18, Rusc1, Hic1, Shroom3, Eif2ak3, Vps4a, Parp8, Tbc1d9, Mxra8,
Sulf1, Ak1, Dok4, Myl6, Masp1, Shisa4, Slco1a5, Tax1bp3, Fyb1, Ptpn1, Prdx5, Zfp862-ps, Prnp, Col11a1, Fam20a, St3gal3, Lrpap1, Serinc2, Vdr, Col6a2, Il1rl2, Zfp362, Medag, Olfml3, Efhd1,
Lama4, Heyl, Mfge8, Ttc7, Serpinf1, Limk2, Slc1a6, Notch1, Per2, Dnajb5, Dda1, Fmod, Trim35, Plac8, St3gal5, Itgb5, Sfxn3, Prss12, Smarca2, Lrp1, Ephb3, Ccnd3, Slc52a3, Entpd4b, L1cam,
Ppp2r5b, Lrp10, Bace1, Ttyh2, Cbfa2t3, Fmnl3, Slc10a7, Tuba1a, Creld1, Clmp, Pld3, Wnk2, Ltbp3, Itih2, Epha3, Adcy7, Arrdc4, Septin5, Gsn, Tubb3, Tm2d2, Synpo, Atp6v0e, Pamr1, Saraf,
Wfs1, Hecw2, Adgrf5, Gpd1, Fbxl13, Plaat3, App, Zbtb4, Rftn2, Aga, Dhrs9, Thbs2, Otulinl, Rab3a, Jak3, Gper1, Nlrc5, Pdrg1, Gem, Rcbtb2, Ifi30, Tspoap1, Zhx3, Chst11, Rnf19a,
Ror2, Col6a1, 5031439G07Rik, Aspn, Zxdc, Cd38, Scube3, Angpt4, Tspan17, Vamp5, Sulf2, Galns, Cd59a, Copz2, Pcdhb16, Rhobtb2, Txnip, Apobec1, Extl3, Kifc3, Pdgfrb, Prrx2, Nbl1, Elf3, Cd302,
Shpk, Hspb8, Macroh2a2, Smpd1, A630001G21Rik, Fbln5, Pdcl3, Plat, Gcnt4, Slc9d1, Mylk, Atp11a, Palm, 2510009E07Rik, Cdk18, Ano6, Hcn2, Bmp6, Tmem119, P2rx5, Bcat1, Npr2, Cda, Lxn, Mecom,
Rhoj, Igfbp5, Ano10, Tcn2, Jazf1, Sun2, Lrrc17, Jup, Tap2, Tmed3, Sparc, Fads3, Sema3f, Tmem86a, Zhx1, Chst3, Nol3, Anxa6, Cbr2, Tcp11l2, Adgrg1, Epb41l3, Notch3, Bmp1, Entpd4,
Sdc3, Rras, Lox, Atosb, Brinp3, Taok3, Tgfb3, Ggt7, Mob3a, Nt5e, Itm2c, Shisa5, Gp1bb, Chpf, Avil, Herpud1, Nfatc1, Pea15a, Ogn, Slc24a3, Msrb1, Msx1, Trabd2b, Ripor1, Dync1i1,
Cnn3, Spp1, Cfh, Tead3, Ifi204, Sp140, Ext2, Fat4, Ccdc102a, Fbln7, Proser2, Vasn, Creb3, Oxct1, Rhbdl2, Hk2, Myo1d, Kidins220, Gfra1, Wsb2, Ormdl3, Cacnb3, Mark1, Cd248, Tspan4

Down-regulated or lower (250):
Sec61a2, Txnrd3, Flrt2, Hspa14, Cavin2, Flt3, Rims2, Tubgcp4, Nat10, Gbe1, Ralgapa2, Aoc2, Rif1, Cxcl1, Rpp40, Prps1, Nfkbid, Metrn, Nr4a2, Tcof1, Elp1, Usp48, Tchh, Rad51, Trim37,
L2hgdh, Nsd2, Nampt, Asxl3, Ccdc43, Ppp1r9a, Lepr, Zfp692, Ing3, Plagl2, Dennd11, Banf1, Ncapd3, Met, Zbtb21, Msh3, Rcor2, Acaca, Rpp38, Gpr137b, Rpl34-ps1, D930048N14Rik, Dap3, Zbtb40, Mettl16,
Dffb, Oxsr1, Lbr, Coa7, Taf4, Syde2, Nsd1, E2f8, Rpl29, Kdr, Hspa4l, Map7d2, Tprkb, Supt16, Rcl1, Kdm3a, Rab11fip1, Gigyf1, Cntrl, 9430015G10Rik, Med17, Adk, Ism1, Sdad1, Ccp110,
Nbeal2, Ccnjl, Krt80, Dnai4, Nasp, Mcm10, Fndc4, Hnrnpdl, Id2, Nadk2, Eml5, Ltap1, Gins1, Trip13, Camk4, Cgn, Ahcyl, Cmss1, Als2cl, Chil4, Shmt1, Cpox, Espl1, Cxcl5, Cpsf4,
Bend4, Rnf213, Usp7, Rfc1, Urb1, Nr1h5, Unc13b, Mrps28, Setd1a, Asph, Sp8, Mtrnr2l7, Ptcd2, Taf1a, Lig1, Mrpl38, Cdca7l, Rpl4, Timcc, Slc25a27, Prpf38b, Slc38a1, Mrpl47, BC030499, Rcc2,
Gspt2, Taf4b, Msh6, Sash1, Sltm, Orc3, Crybg3, Tlk1, Pim2, Mnd1, Ccnb1ip1, Nup214, Anapc1, Podxl, Atg9b, Dclre1c, Nr6a1, Snapc4, Itgb7, Gtf2h1, Hmga1b, B3galnt2, Slc19a2, Dclk2, Tcte2,
Bccip, Chchd2l2, Brca1, Pole2, Msh2, Taf3, Lig3, Sbsn, Cdca7, Emg1, Lsm5, Mettl28, Slc16a1, Usp6nl, Mns1, Stag1, Rfx7, Exo1, Pla2r1, Ovgp1, Syce2, Rps6ka6, Cfap74, Rbm19, Cad,
Xylb, Prpf3, Trgc4, Chd1l, Kif24, Prps2, Abitram, Zfp367, Pabir2, Abcc4, Galnt3, Wdr76, Topbp1, Strbp, Il15ra, Gabpb2, Pabpc1, Rps3a2, Xpnpep3, Plppr1, Zfp970, BC055324, Zfp106, Snrpe, Dna2,
Ak4, Cdc7, Cxcl2, Gon4l, Slc6a15, Tfap4, Hook1, Stmn2, Cftr, Rps3a3, Hdgf, Srek1, Sbno1, Peg10, Ppih, Mrpl11, Rcc1, Atxn7l2, Ugdh, Xpot, Helq, Prkar2b, Slc35f2, Nup160, Armc2,
Aldh9a1, Ddx55, Spen, Rpap3, Ppbp, Tcf7, BC052040, Slc39a14, Rbmx, Utp14a, Cep63, Slc38a9, Ccdc117, Il5ra, Afdn, Noa1, Ddx10, Havcr1, Ddx17, Ssx2ip, Rpf1, Ttc21b, Chka, Cdk12, Mrps5
